# SA-1921617

Organism: Homo sapiens
Source: Enrichr library LINCS L1000 Chem Pert Consensus Sigs
Set type: genes differentially expressed after treatment with a drug or compound
Resource: https://maayanlab.cloud/sigcom-lincs/#/Download

Up-regulated or higher (248):
A2M, ABCC1, ABCC5, ABLIM1, ACAA2, ACADVL, ACKR3, ADCY9, ADIRF, AFF1, AGL, AGT, AGTR1, AKAP12, AKR1C3, ALDH1A1, ALDH3A1, ALDH3A2, ALDH5A1, ALPL, ANO1, ANP32E, APOLD1, AQP3, AREG,
ARHGEF3, ATP1B3, ATP6V0E2, B4GALT5, BMI1, BMP7, BRD7, C1R, C1S, C2, CACNA1A, CALB1, CARMIL1, CCL8, CD55, CD74, CD93, CDH5, CEACAM1, CEACAM5, CELF2, CEMIP, CFB, CFD, CFI,
CFLAR, CHMP4A, CHMP6, CHSY1, CLEC2B, COBL, COL9A3, COQ8A, COX7A1, CPT1A, CRIP1, CSTA, CX3CL1, CXADR, CXCL11, CXCL12, CXCL14, CXCL6, CXCL9, CYBA, CYFIP2, CYTIP, DACH1, DAXX, DCLRE1C,
DDX21, DIXDC1, DNAJC12, DUSP1, DUT, ENPP4, ENTPD6, EPCAM, EPN2, ERMP1, FABP4, FABP5, FAS, FGF13, FGF9, FHL2, FKBP11, FNDC3B, FOXG1, GDF15, GIPC2, GMDS, GPRC5A, GREM1, GRIA2,
HBB, HLA-B, HLA-C, HLA-F, HMGA1, HPD, HSPA2, HYAL1, ID1, IFI27, IGFBP5, IGFBP6, IL1R2, IL27RA, IMPA2, ISG20, ITPR3, JCHAIN, KANK1, KAZN, KCNJ15, KLF4, KRT18, KRT7, LAMP3,
LCP2, LSM5, LYN, LYZ, MALL, MAN1C1, MAPK13, MAST4, MCAM, MCF2L, MGP, MMP3, MOCOS, MT1E, MT1F, MT1G, MT1H, MT1HL1, MT1M, MT1X, MT2A, MUC5AC, MYB, NAAA, NDUFC1,
NEDD9, NETO2, NGRN, NID1, NNMT, NPY1R, NR4A2, NUP210, OGFOD3, P4HB, PAK6, PBX1, PCDH17, PCNA, PDE4B, PDZRN3, PER2, PHIP, PHLDA1, PITPNC1, PLA2G2A, PLEKHB1, PLIN2, POLR2I, PROM1,
PROS1, PRTN3, PTGS2, PUF60, RAB15, RAB25, RALGAPA1, RAP1GAP2, RARRES1, RASIP1, RCAN1, RHCG, RHOB, RNF43, RSAD2, RYR1, SAMSN1, SASH1, SAT1, SATB2, SCYL3, SEL1L3, SELE, SERPINB1, SERPINB3,
SERPINB4, SERPINB9, SERPING1, SERPINI1, SFRP1, SLAMF7, SLC16A1, SLC2A10, SLC39A14, SLC39A8, SLC47A1, SNX10, SPARCL1, SPOCK1, SPRR3, SRPX, ST3GAL5, STATH, STC1, STK10, STK26, TAP1, TCIM, TENT5A, TGFA,
TGIF1, THBD, TLE5, TLR4, TM4SF1, TNFAIP6, TNFAIP8, TPBG, TPM2, TRIM22, TRIP6, TSPYL5, TXN, TYMS, ULK2, VAMP5, VWF, WEE1, WFDC2, WIF1, XBP1, YWHAE, ZNF165

Down-regulated or lower (244):
ABCG2, ACACA, ACAT2, ACLY, ADO, AHNAK, AKT3, ALDOC, ANXA2, ANXA4, ANXA6, AP1S1, AP2S1, APPL2, ARG1, ARHGAP29, ARHGDIB, ARL6IP5, ASCL1, ATF3, ATP5MF, ATP6V0D1, BAALC, BACE2, BAX,
BBX, BEX3, BPI, CALD1, CASP8, CAV2, CD1A, CD1B, CD1C, CD1E, CD52, CD59, CD9, CD99, CDC25B, CDC42EP3, CES1, CETN2, CFTR, CHGB, CHIT1, CHRNA3, CKAP4, CLC, CLCN6,
CLGN, CNN3, CSF1R, CST1, CTSZ, CX3CR1, CYBB, CYP51A1, DEGS1, DHCR7, DHDDS, DHRS2, DLK1, DLST, DMTF1, DNAJC7, DOCK4, DPYD, DSE, ELAVL4, ELOVL5, ENC1, ENSA, FADS1, FADS2,
FASN, FCN1, FDFT1, FDPS, FGFR3, FJX1, FOXC1, FTH1, FZD2, G0S2, G6PD, GABARAPL2, GABRE, GATA3, GNAI1, GNB2, GPATCH8, GSDME, GULP1, HIRA, HMGCR, HMGCS1, HNRNPA0, HOXB6, HPGD,
HSD17B7, IDI1, IGF2BP3, IKBKE, IL7R, INHBB, INSIG1, ISOC2, KCTD12, KCTD7, KLK10, KLK11, KLK3, KLK5, KRT20, KRT23, L1CAM, LBH, LCN2, LGALS2, LGALS3, LPAR6, LPIN1, LRRN3, LSS,
LTF, LYPD1, MAMLD1, MAP1LC3B, MATN2, ME1, MEIS2, METRN, MKNK1, MMP9, MOSPD1, MS4A1, MSMO1, MVD, NAGK, NBPF10, NFATC3, NOTCH1, NPRL2, NPY, NR2F2, NRP1, NSDHL, NUPR1, NUSAP1,
NVL, OAZ2, ORMDL2, OSBPL3, OSER1, PCDH9, PDAP1, PDIA3, PDPK1, PEA15, PEG10, PEG3, PFKM, PHLDA2, PICALM, PIP5K1A, PLEKHO1, PLXNA1, PNMA8A, PRAME, PRKCA, PRKD3, PRMT1, PRPH, PRSS3,
PSMD6, PTPRM, QPCT, QPRT, RAB5C, RAB8A, RAC1, RAD23B, RAMP1, RCBTB2, RDH11, REEP5, RFTN1, RSRP1, S100A10, SAMD4A, SC5D, SCD, SCGB1D2, SCGB2A1, SCML1, SEMA3C, SGK1, SH3BGRL, SIGLEC15,
SLBP, SLC26A3, SLC2A6, SMARCA1, SPA17, SPINK1, SQLE, SRC, SREBF2, SST, STMN2, STUB1, STYXL1, SULT1C2, TAF15, TAGLN2, TBC1D9, TCEAL9, TEAD1, TEX10, TFRC, TKT, TM4SF4, TMED9, TMEM255A,
TMEM41B, TRAPPC3, TSPAN8, TUBA1A, TUBA3D, TUFT1, UBE2E1, UNC119B, UTRN, VAMP7, VPS28, VTCN1, WASHC4, WASL, WT1, ZNF226, ZNF586, ZNHIT1, ZW10
